EPZ-5676
Homo sapiens, Enrichr library LINCS L1000 Chem Pert Consensus Sigs

Set type: genes differentially expressed after treatment with a drug or compound
Resource: https://maayanlab.cloud/sigcom-lincs/#/Download

Up-regulated or higher (248):
FCGR3B, SV2C, CHI3L1, NLRP2, GABRP, PLA2G7, TNFSF10, ZNF200, RCBTB2, MPPED2, HEY2, BCL2A1, GIMAP6, NCAM1, UTP14A, NAP1L3, TRAT1, AQP9, FBL, PLAAT4, LAPTM4B, RIN2, CLEC2B, MECOM, CHST2,
NID1, P2RY13, S100A9, MAK16, DUOX2, LTF, VTCN1, IL2RG, ID3, STK38L, NPL, RASA2, SERBP1, LAMC1, ERAP1, PLPP3, NOP56, HLF, CNN3, PNMA2, EMP1, CLC, INAVA, RANBP6, C1R,
EGR3, TMEM164, TREM1, RRP1B, NDC80, CFI, CLDN8, LAMP3, TRMT5, RGS4, CCR1, NLGN4X, S100A8, POU4F1, GIMAP5, ADH1B, LAMA4, MS4A3, IL1RN, DEFA4, SLC2A5, SF1, ID1, PLAC8, BCL3,
IRS2, DDX21, SPDL1, TGS1, CHIT1, NUDT4, ECM2, ERAP2, HAS2, IKZF1, MTUS1, LGR5, IFRD2, FABP7, AQP3, ANXA3, NOP16, IL18RAP, CLEC5A, MMP9, CSGALNACT1, MAN1C1, GPR65, ARG1, HOMER1,
PRSS21, FAM171A1, CLEC7A, KDM3A, PLIN2, GRWD1, ESF1, S100A12, IVNS1ABP, DPYD, SNAI2, CD93, GPM6B, TCN1, FCN1, PDE4B, ACTN1, LCP2, ENC1, BHLHE41, RCAN1, ID4, CCNF, FPR1, MAF,
EGR2, CAMP, MAGEA3, MYC, TSPAN8, SLC5A6, NRP1, LGALS3BP, LRRN3, EML4, EPB41L4B, FOXO1, IFI16, PRAME, ZNF512B, ITGA6, SMAD1, ZFP36L1, SELL, AHR, LYN, ALOX5AP, CYP4F3, LEF1, CEACAM8,
SMCHD1, PKIA, NELL2, DNAJA3, HK3, NDRG2, PTX3, CCNA2, C5AR1, CCN2, KIF20A, EFEMP1, SAMSN1, POSTN, PFKFB3, CHI3L2, RNASE3, MAFB, DKK1, ADGRL2, BPI, SELENBP1, RRS1, PHLDA1, LUM,
KCNJ2, GPR171, PLP1, FCGR2A, TLR4, AZGP1, EFNB2, SPOCK2, SCD5, ATP1A1, TENT5A, PRTN3, GPNMB, ORM1, MARCKSL1, TRIB2, B4GALT5, RESF1, FCGBP, KIF14, MRPL15, IFI44, LPAR6, ITGAM, USP18,
MMP8, ARHGDIB, OLFM4, HNMT, CEACAM6, AKAP1, PLBD1, CTSG, PPA1, DEPDC1, CYP4B1, NFATC3, TLR1, BCL11B, S100P, LIMCH1, CIAPIN1, GIMAP4, RNASET2, PRKCA, RGL1, ADD3, AK4, EGFL6, CHD7,
ASAP1, GBP1, LPL, PON3, WT1, MNDA, CEACAM1, EPHX2, PAK1IP1, PTGER4, CCL4, LY75, RBMS1, PLEKHB1, SEH1L, NOLC1, MMP12, CDC14B, DLC1, MCL1, MGAM, CYP1B1, MARCKS

Down-regulated or lower (242):
ABHD4, ACAT2, ACOT7, ACTC1, ADAMTS1, AHNAK, AKR1C3, ASNS, ATP2A2, ATP6AP1, ATP8B1, BAD, BCAS4, BID, BLVRB, BPIFA1, BSG, CAPG, CARHSP1, CBS, CCDC69, CCDC92, CCS, CD9, CDC34,
CDK2AP1, CDKN1C, CHAC1, CHST12, CLEC3B, CLU, CNN1, COG5, COL4A6, COL9A3, COPE, COPG1, COX7A1, CPB1, CRCT1, CREB3L2, CRNN, CRYL1, CST6, CTBP2, CTSW, CYB5R3, CYBA, DBI, DDIT3,
DEF8, DERA, DES, DNAJC12, DNAJC6, DNMT3B, DSE, DST, DUSP10, E2F2, EBP, ECM1, EEF1A2, EHBP1L1, EIF1AY, EMP3, EVA1B, EXOSC4, FADS1, FAM114A1, FAM117A, FAM50A, FBN2, FIBP, FLT3,
FOXF1, GALNT14, GNB5, GPX1, GPX3, GRIA2, GSE1, GSTP1, GSTT1, HACD2, HDLBP, HERPUD1, HMGB3, HMGCS1, HMOX1, HSD17B7, HSPA4L, HSPB8, HTATIP2, HYOU1, IDH2, IDI1, IMPA2, IPO13, ISG20,
KCNK3, KDELR3, KDM5D, KIAA0930, KLC1, KRT18, KRT6A, KRT8, L1CAM, LAMA3, LDOC1, LGALS1, LGALS3, LPCAT1, LSS, MAD1L1, MAP7, MBOAT7, MEF2C, MEIS1, MICAL1, MSRB2, MXD4, MYCN, MYO6,
MZT2A, NDUFS8, NDUFV1, NMNAT2, NOTCH2NLA, NPC1, NPIPB3, NPTX2, NPY1R, NR0B1, NR2C1, NSDHL, NUPR1, NXN, NYNRIN, OGDH, OLA1, OLFM1, P4HTM, PAEP, PCK2, PCLAF, PERP, PHGDH, PHYH,
PIEZO1, PITPNC1, PLAGL1, POLD4, POLR2I, PPFIA1, PPL, PRKCZ, PROCR, PROM1, PSPH, PYCARD, PYCR1, QPRT, RABAC1, RAMP1, RAP1GAP2, RBPMS, RDH11, REXO5, RHCG, RHOD, RPS4Y1, S100A14, SC5D,
SCD, SEL1L3, SERPINB1, SERPINB6, SERPINE2, SIAH2, SIK1, SLC16A6, SLC35D2, SLC38A1, SLC39A6, SNAP25, SNCA, SORBS3, SPATA20, SPINK2, SPRR1A, SPRR2B, SPRR3, SSR4, ST6GALNAC2, STC1, STK10, STN1, SYNE2,
TBC1D16, TBC1D9B, TCEAL9, TES, TFF1, TFF3, TFPI2, TGM3, TIMM17B, TIMP1, TMEM131, TNFRSF10B, TNNC1, TNNT1, TPM2, TRAF5, TRAPPC2L, TRIB3, TRIOBP, TSC22D3, TSPAN12, TST, TTC39A, TUBA1A, TWF2,
TXNDC9, UBB, UBE3C, UPF3A, UPP1, VCAM1, VPS13C, WASF1, WIPI1, XYLT1, YPEL5, ZBED2, ZDHHC11, ZNF160, ZNF185, ZNF721, ZSCAN18
